Gene list: CRCGN015_HEPG2_48H:I04
Species: Homo sapiens
Database: Harmonizome dataset Carcinogenome Chemical Perturbation Carcinogenicity Signatures
Description: monoethylhexylphthalate 100.97 um perturbation at 48 h in HEPG2 (Carcinogenome)
Set type: small molecule perturbation
Association: gene-small molecule perturbation associations by differential expression of gene following small molecule perturbation
Measurement: gene expression by L1000 assay

Increased expression (2):
SYNGAP1, TBXA2R

Decreased expression (1):
CXADR
